Organism: Rattus norvegicus
Source: Enrichr library DrugMatrix
Set type: genes differentially expressed in rat or human cells and tissues after a compound
Resource: https://ntp.niehs.nih.gov/drugmatrix/

Up-regulated or higher (288):
A2m, Acp5, Acta2, Adora3, Agt, Ankrd13c, Anxa1, Apoa5, Arf4, Arl2bp, Ascc3, Atp5f1a, Atp5mc3, Atp5mf, Atp6ap2, Bpnt1, Bzw1, C10h5orf15, C17h6orf62-ps1, C1galt1c1, C2, C3, C4bpa, C4bpb, C5l1,
C9, Calm2, Canx, Carhsp1, Cavin3, Ccl2, Ccng1, Cd14, Cd302, Cd74, Cdc50a, Cdh17, Cdv3l1, Cebpd, Cept1, Cfl1, Chmp5, Churc1, Cltc, Clu, Cmpk1, Cnot8, Cnp, Col4a1, Comt,
Copa, Cox7b, Cp, Creld2, Cstb, Cxcl1, Cxcl11, Cxcl9, Cycs, Dnajc3, Dnpep, Dpagt1, Dstn, Dynll1, Eef1b2, Lbp, Eif2s1, Eif4a1, Eif4e, Eif5, F10, Fbxl5, Fcgr3a, Fgb, Fgf9,
Fkbp11, Fmo5, Fth1, G3bp2, Gbp2, Gc, Gda, Gdi2, Glod5, Gmppa, Gnpnat1, Havcr1, Hdip1, HIAT1, Hif1a, HIST1H4B, Hmga2, Hnrnpk, Hnrnpm, Hp, Hspa5, Hspa8, Ifit3, Immt, Inhbe,
Irak1, Irf7, Irf9, Itih4, Itm2c, Itpa, Jtb, Kcnj8, Kdelr2, Pnp, Krcc1, Lamp1, Lcat, Lcn2, Ldha, Ldhal1, Lgals3bp, Litaf, Lmbrd1, LOC100910973, LOC690768, Lurap1l, Manf, Mogs, Mrpl17,
Mrpl41, Myh9, Nek6, Nek7, Net1, Cbfb, Nherf1, Ninj1, Nlgn2, Nme2, Nudt4, Nupr1, Oas1k, Orm1, Os9, Ostf1, P4hb, Pabir1, Pacc1, Pawr, Pcbp1, Pdia4, Pdia5, Pecr, Pef1,
Pgam1, Phb2, Phlda3, Pla1a, Plac8, Plpp5, Plrg1, Pnpla2, Pnrc1, Pnrc2, Polr2g, Popdc2, Ppcs, Ppp1cb, Ppp2ca, Prkar2a, Psma2, Psma5, Psma6, Psmb10, Psmb3, Psmb9, Psmc2, Psmc4, Psme1,
Psme2, Pts, Pttg1ip, Rab5if, Rack1, Ran, Rbbp7, Rbis, Rbm39, Rbm8a, Rcl1, Retreg1, Rfk, RGD1309362, RGD1561181, Rgs2, Rhoc, Rnaset2, Rpl10, Rpl10a, Rpl12, Rpl23, Rpl32, Rpl39, Rps11,
Rps17, Rps19, Rps20, Rps3a, Rps6, Rps8, Rpsa, Rsad2, S100a9, Samd9, Sdcbp, Sdf2l1, Sdf4, Sec11c, Sec22b, Sec23b, Selenof, Sephs2, Serp1, Serpina10, Serpina11, Serpina3n, Serping1, Sert1, Skap2,
Slc16a1, Slc38a2, Slpi, Smad5, Smim7, Smpd1, Snrpel1, Sod2, Son, Spcs3, Ssr2, Ssr3, Stap2, Stat3, Sts, Stt3b, Stx18, Sub1, Sumo3, Sypl1, Syvn1, Tacr1, Tagln2, Tars1, Tgm2,
Tgoln2, Timm10b, Tm4sf4, Tm9sf2, Tmed10, Tmed2, Tmed7, Tmed9, Tmem256, Tmem50a, Tnfrsf12a, Tnip1, Tpt1, Trappc13, Ttn, Tubb4b, Txn1, Txndc12, Tyrobp, Uba2, Ube2b, Ube2g2, Ube2l6, Ubl3, Ugdh,
Uqcrc2, Uqcrh, Usp18, Vdac3, Vmp1, Vtn, Wars1, Xpo1, Ybx3, Yipf5, Ywhah, Zc3h15-ps3, Zfp260

Down-regulated or lower (312):
Lamtor2, Macrod1, Nit1, Kmo, Mgat4b, Cideb, Acly, Enpp2, Apoa2, Papss2, Rab29, Slc6a13, Aldh3a2, Fads2, Slco2b1, Cyp51, Fmo1, Serpina3c, Prdx4, Serpind1, Mtch2, Tmem223, Fasn, Map2k5, Sult1e1,
Fah, Retsat, Psmg1, Khk, Cyb5a, Slc10a1, Hpn, Pfdn5, Naxd, Selenbp1, Cyp2c11, Ca3, Dnase1l3, Mrpl15, Selenop, Lrp1, Fabp1, Clpx, Tmem218, Bckdhb, Snrnp25, Glyatl2, Tmem176a, Ugt2b15, Acsl1,
Dhrs3, Sdc2, St3gal6, Reep6, Herpud1, Creg1, Hadh, Rarres2, Ivd, SULT1C1, Echs1, Hoga1, Fcgrt, Gbe1, Ndufs7, Arap1, Ehhadh, Cpn1, Swi5, Slco1a1, Ang, Slc38a3, Nit2, Mat1a, Polg2,
Dgat2, RGD1565889, LOC679725, Id3, Fbxo9, Hao2, Hrg, LOC120101643, Plg, Decr1, Prodh2, Msmo1, Apoc1, Stmp1, Klkb1, Ppa1, Larp4b, Fads1, Cyp1a2, Sod1, Hacl1, Lias, Hsd17b2, Aox1, Ces1e,
Slc22a7, LOC100125365, Cyp7a1, C1qc, Bkgd, Ccs, Shmt2, Gckr, Sar1b, Ephx2, Dhrs1, Lrpprc, Txnip, Mif, Avpr1a, Ugp2, Msrb1, Dpp4, Gstm1, Gsta3, Spp2, Ethe1, Etfb, Glul, Inmt, Abcb11,
Tmem53, Srsf5, Cdo1, Cyp2c22, Crym, Acadm, Mgmt, Mrps24, Asgr2, Abcc2, Kynu, Ccl6, Slc22a1, Ndufb8, Cyp2c6, Slc37a4, Npc2, Slc2a2, Cth, Dpyd, Slc27a2, Gstp1, F5, Alad, Hprt1,
Mtarc1, Gnmt, Acsl4, Gchfr, Cisd1, Mpc1, Mtarc2, Sds, Ndufb11, Dio1, Naxe, Ankrd46, Nipsnap1, Dab2ip, Agxt2, Sdhb, Plpp3, Baat, Stard10, Fh, Cyp2a2, Pbld1, Cyp2e1, Urah, Gjb1,
Ftcd, Mrfap1, Cela1, Mpst, Pfkfb1, Aif1, Cdh1, Adh4, Lhpp, C1qb, Ndufb10, Acy1, Abat, Nr0b2, Hal, Igfbp3, Mgst1, Acaa2, Tst, Xylb, Otc, Wfdc2, Tmem205, Eci3, Slc66a2,
Csad, Tmem14c, Rmnd5a, Akr7a3, Rcbtb2, Pccb, Apcs, Pgrmc1, Atp5mc1, Abcc6, Cyp4f6, Nrep, Coa5, Dpys, Trap1, Pemt, Mal2, Maob, Srd5a1, Rnase4, Cbr4, Cox14, Akr1d1, Bri3, RGD1564906,
Fabp7, S100a16, Upb1, Akr1c14, Gclm, Iah1, Cxcl12, Erlin1, Cmbl, Apoe, Cdip1, Echdc2, Acaa1b, Azgp1, Pxmp2, Slc22a18, G0s2, Slc40a1, Copz1, Grhpr, Adh1c, Cdc42, Dcxr, Itih3, G6pc1,
HSD3B, Ahcy, Haao, Cyp2f4, Stac3, Ptgr1, Ppp1r3c, Aadac, Pah, Acox2, Alb, Ndufa3, Ak3, Atp5f1d, Nr1h4, Cfi, Akr1a1, Cyp3a23-3a1, Prodh1, Gsta2, Isca2, Sccpdh, Nme3, Pigr, Atp5mc2,
Thnsl2, Cyp3a18, Cpt1a, Dhtkd1, Vkorc1, Fcna, Tsku, Serpina3m, Rps10, Rnls, Ephx1, Sigmar1, Uox, Trappc6a, Rbp1, Ca5a, Tmt1a, Nsdhl, Auh, Sc5d, Prph, Ctsc, Gstt3, Pklr, Abhd14b,
Insig2, Ddc, Stbd1, Mcee, Scp2, Tmbim6, Adi1, Gamt, Proc, Dmgdh, Ces1c

Gene list: Lipopolysaccharide E. Coli O55:B5-1.25 mg/kg in Saline-Rat-Liver-0.25d
